# Deacetylase Productive Vdj Recombination GSE98650 1

Organism: Mus musculus
Source: Enrichr library RNAseq Automatic GEO Signatures Mouse
Set type: genes differentially expressed between conditions of a GEO RNA-seq study

Up-regulated or higher (250):
1700030K09Rik, Abcg1, AC109138.1, Acsl1, Adam6b, Adgrf1, Adgrg3, Ajuba, Akap13, Akna, Alpk1, Ankfy1, Ankrd33b, Apoo-ps, Arhgap25, Arid5a, Arpp21, Atxn7l1, B3gnt5, B4galt1, Bahcc1, Baz2a, Bbc3, Bcat1, Bcl9l,
Bex6, Bmal1, Bmf, Brd2, Bst1, Btg1, Btg2, Cabp4, Cacna2d4, Camk2b, Carns1, Cass4, Cat, Cbx2, Ccdc9b, Cd14, Cd209d, Cd40, Cd5, Cd53, Cdkl3, Cdkn1a, Ceacam9, Cep164, Cep250,
Cish, Clec2d, Clec2e, Cnksr3, Col27a1, Coro7, Crhbp, Csrnp1, Cxcr5, Degs2, Dgka, Diras2, Dnajc28, Dntt, Dusp7, Efcab12, Egfl7, Eif2ak3, Eme2, Eps8l2, Evl, Fam78a, Foxo1, Fxyd6, Gas7,
Gbp2, Gbp3, Gbp5, Gbp7, Gga2, Gimap1, Gimap4, Gimap6, Gimap7, Gimap9, Glul, Gm10335, Gm10384, Gm11346, Gm11868, Gm12537, Gm13456, Gm13722, Gm14296, Gm16867, Gm17132, GM17555, Gm1818, GM20503, GM21750,
Gm21970, Gm42669, Gm43191, Gm43540, Gm5069, Gm5869, Gm5931, Gm8369, Gpam, Gprc5b, Gprin3, Gramd1a, Grb7, Gvin-ps2, Gvin-ps6, Gvin1, Gvin2, Gvin3, Gvin4, Gvin5, H2-Q5, H3f5, Hdac11, Hdac7, Hivep3,
Hoxa7, Hoxa9, Ifi203, Ifit1bl1, Ifngr2, Igfbp4, Ighg2b, Il12rb1, Il16, Il17ra, Ipcef1, Irf5, Irs2, Kansl1l, Kansl2-ps, Kctd10, Kdm5b, Kif17, Kit, Kmt2e, Lax1, Loxl3, Lpp, Lrrc32, Map4k2,
Mcf2l, Meis1, Meox1, Mgst2, Midn, Mlxip, Mmp11, Mpzl2, Msh5, Myl10, Myo6, Ngly1, Nlrp1b, Nrros, Osbpl5, Palm, Parvb, Pde1b, Pde1c, Pde4b, Pgm5, Pik3ap1, Pik3cd, Pip5k1c, Pitpnm1,
Plcg1, Pnp, Ppt1, Prelid2, Prkd2, Prodh, Prss12, Pgf, Ptpn22, Pygm, Rag1, Rag2, Rapgef4, Rara, Rasgrp2, Rcsd1, Rgl1, Ripor2, Rmnd1, RP24-560O24.2, Rragd, Rras2, Rtp4, Scap, Scn4a,
Scn4b, Selenop, Serpina3f, Serpina3g, Serpina3n, Sesn1, Sh2d5, Slamf9, Slc17a9, Slc43a1, Slc60a1, Smad3, Socs2, Sox4, Spata13, Spred2, Srebf1, St3gal6, Stac2, Stard4, Steap4, Susd1, Tapt1, Tbc1d10c, Tbl1x,
Tbxa2r, Tcf7, Tecpr1, Tgtp1, Thsd1, Tmem255a, Tnfaip3, Tnfrsf19, Tnfrsf26, Tnfsf10, Tomm34, Traf4, Traf6, Trp53inp1, Tspan13, Ube2h, Utrn, Vdac3-ps1, Zfp292, Zfp534, Zfp579, Zfp608, Zfp715, Zfp94, Zkscan16

Down-regulated or lower (250):
2510009E07Rik, Ace, Acp6, Acvrl1, Adam8, Adap1, Adgre4, Alox5, Ammecr1, Ankle1, Ano6, Anxa1, Apobec1, Arhgap19, Arl5a, Arvcf, Aspm, Rad54l, Bank1, Bard1, Blk, Btrc, Bub1, C3, Ca13,
Ca2, Cad, Camp, Ccdc18, Ccm2l, Ccnb2, Ccr1, Cd177, Cd300ld, Cd72, Cdc20, Cdc25c, Cdc7, Cdkn2c, Cenpa, Cenpi, Cenpp, Chi3l1, Chil3, Chtf18, Cip2a, Ckap2, Cks2, Cldn10, Cmc2,
Cox7a2, Cpm, Csf1r, Csf3r, Cxcr2, Cyb5r4, Dach1, Cr2, Dennd5b, Depdc1a, Diaph3, Dnah8, Dram1, Dtl, Dtx1, Dynlt3, Egfl6, Ehd2, Emid1, Endod1, Entrep2, Epb41l2, Erdr1x, Eri2, Espl1,
Ets2, Fanci, Fcer2a, Fcgr2b, Fcgr4, Fcmr, Fignl1, Frat2, Gk5, Gm44503, Gm5537, Gm6750, Gm8848, Golm2, Gpsm2, H2az1, Hdac3, Hdc, Hk3, Hmgb2, Hmgn2, Hmmr, Hp, Hspa2, Ighg1,
Ighg2c, Ighv1-15, Ighv1-18, Ighv1-26, Ighv1-5, Ighv1-56, Ighv1-63, Ighv1-64, Ighv1-7, Ighv1-80, Ighv1-85, Ighv1-9, Ighv14-3, Ighv6-3, Ighv7-3, Ighv8-8, Ighv9-1, Ighv9-3, Igkv10-96, Igkv12-46, Igkv12-98, Igkv4-55, Igkv4-57-1, Igkv4-72, Igkv4-74,
Igkv4-90, Igkv5-48, Igkv6-13, Igkv6-14, Igkv6-23, Igkv6-32, Igkv8-24, Iglc2, Il2ra, Il33, Itga6, Itga9, Itgb2l, Jhy, Kcna5, Kcnk13, Kctd9, Kif14, Kif18a, Kif2c, Klhdc2, Klhl14, Klhl32, Knstrn, Krt80,
Larp1b, Lilrb4a, Lilrb4b, Lipo3, Lmcd1, Lmo4, Loxhd1, Lrrn3, Lsmem1, Ltb4r1, Ltf, Lyz2, Mast2, Matcap2, Mcemp1, Mcm10, Mcpt8, Megf9, Melk, Mmp14, Mmp8, Mmp9, Pfn2, Ms4a1, Mthfd1,
Mtx2, Myl4, Nasp, Nek2, Nme1, Npm3, Ear2, Nrgn, Odc1, Olfm4, Olfml2b, Otub2, Oxct1, Parpbp, Pcdhgc3, Pgap1, Pglyrp1, Phf19, Phka1, Pif1, Pik3c2b, Plcd3, Prss34, Psme4, Psrc1,
Pxdc1, Ralgps2, Rasal1, Rasl10a, Rbm24, Rdm1, Rdx, Reln, Retnlg, Rev1, Rfc4, Rfc5, Rhou, Rnaseh2b, Rnf141, Rpl30-ps10, Rps2-ps6, Rtkn2, S100a8, S100a9, Scd1, Sdc1, Selenoh, Shcbp1, Slc16a1,
Gda, Slc25a5, Slco4c1, Slco5a1, Slfn4, Slpi, Snx25, Spc24, Ssx2ip, Tgfbi, Thbd, Thop1, Timeless, Tlr1, Tlr13, Tmem132e, Tmprss3, Tnfaip2, Trib2, Trpm2, Ttc32, Ttll11, Xk, Rad51, Zranb3

Study: GSE98650
